Set: RP11-458D21.1-ASO_G0233396_02-DEGs
Species: Homo sapiens
Database: Enrichr library FANTOM6 lncRNA KD DEGs
Set type: genes differentially expressed after knockdown, knockout, mutation or overexpression of the named gene
Resource: https://fantom.gsc.riken.jp/6/

Down-regulated or lower (10):
- AMOTL1 (angiomotin like 1)
- BFAR (bifunctional apoptosis regulator)
- GLO1 (glyoxalase I)
- MRE11 (MRE11 double strand break repair nuclease)
- PICALM (phosphatidylinositol binding clathrin assembly protein)
- SGPL1 (sphingosine-1-phosphate lyase 1)
- SLC12A2-DT (SLC12A2 divergent transcript)
- SMG5 (SMG5 nonsense mediated mRNA decay factor)
- TOM1L1 (target of myb1 like 1 membrane trafficking protein)
- UBE2D2 (ubiquitin conjugating enzyme E2 D2)
